Set: MGS1071 Murine C2C12 myotube 6d diff v 3d diff GSE51883
Species: Mus musculus
Database: Enrichr library SysMyo Muscle Gene Sets
Study: GSE51883
Set type: genes differentially expressed in disease samples or models against controls
Resource: http://sys-myo.rhcloud.com/

Up-regulated or higher (204):
Lamb3, Col12a1, Rflnb, 5730419F03Rik, Slc44a4, Rab20, Hopx, Ntn5, Pvalb, Csrp2, Tspyl5, Mfap5, Lrrc2, Col8a2, Vegfc, Atp6v0e2, Tmem140, Cox19, Grhl3, Mxd1, Myh4, Cst6, Rnase4, Asprv1, Lims2,
Tlr2, Tnc, Itga10, Rnase1, Itgb5, Tpm3, Tnfsf9, Fez1, Casq1, Serpinb6c, Mybpc2, S100a13, Otud7a, Mss51, Cox7a1, Serpinb7, Cxcr6, Ctsd, Ifitm6, Ndrg2, Uap1l1, Foxq1, H2bc4, Acox2, Itgbl1,
Plaat3, Cd24a, Id2, Ifi202b, Egr1, Tspan8, Aqp1, Sfrp2, Mgll, Nefm, Rnf149, Fzd1, Cpeb1, Adprhl1, Irx3, Cpe, Morrbid, Postn, Cav2, Ctsc, Nudt9, Krt19, Gng11, Aqp5, Ccn2,
Myoz1, Angpt4, Fos, Hspb7, Nrep, Gja5, Errfi1, Mgst2, Cav3, Nefl, Slc40a1, Pcbd1, Camk1g, Fbxw7, Cox8b, Clic3, Timp1, Col11a1, Cap2, Serpine1, Kcnj12, Spink4, Tbc1d12, Pik3ip1, Adamtsl1,
Mgp, Mcpt8, Dera, Atp6v0d2, Crabp2, Cyp26b1, Hephl1, Mmp2, Ampd1, Trdn, Klhdc8a, Mef2c, Hmgn5, Ccn1, Adamts16, Lox, Klhl40, A4galt, Me2, Padi2, Gdf5, Cyp51, Pou2af1, Ptgds, Lztfl1,
Igfbp6, H1f2, Myf6, Cav1, Gltp, Pmm1, Igf1, Cilp, Dusp6, Ier3, Fgfrl1, Ighm, Qpct, Enpp2, Bhlhe40, Ca3, Dennd2c, Klf10, Rnase6, Hsd17b13, Ccne2, Hsd11b1, Slc2a6, Isg20, Hbegf,
Sh3bgr, Il6, Ttc33, Clip4, Foxred2, Col8a1, Anxa8, Gm13398, Suco, Lig1, Tubd1, Tnfrsf23, Misp3, Pgm5, Apol8, Sgk1, Ptpn3, Tcap, Gnb4, Zfand2a, Dnajc12, Tceal7, Ctla2b, Ms4a4d, Tspan13,
Aldh3b1, Pkhd1, H4c9, Asb14, Eno2, Sdc2, Lrrc26, Bmper, Nox4, Tmem202, Id3, Cd28, Ncf1, Stmn2, Pxdn, Ca2, Myot, Cmbl, Rasa1, Vamp5, Wnt10a, Htr2b, Gpd1l, Prrx2, Timp3,
Dkk2, Ociad2, Cryba4, Egr2
